Gene list: Profile Uhrf1 Germinal Center GSE102270 1
Species: Mus musculus
Database: Enrichr library RNAseq Automatic GEO Signatures Mouse
Study: GSE102270
Set type: genes differentially expressed between conditions of a GEO RNA-seq study

Up-regulated or higher (250):
9930111J21Rik2 Abhd2 Ackr2 Acly Adk Aff3 Agl Agtr1a Akap5 Ap3b1 Apobec1 Apoh Arfgef3 Arhgef3 Asns Atp10d Avil B020017C02Rik B2m Bccip Bckdhb Bcl2 Bglap3 Blvrb C920009B18Rik
Capg Carmil1 Ccdc6 Ccnb1ip1 Ccnd2 Ccng1 Ccr1 Ccr6 Cdcp1 Cdh17 Cdh19 Cemip2 Cep112 Cep57l1 Cep89 Cfp Clic4 Clvs1 Cnst Ctss Dcaf8l Dennd6b Cit Dhx58 Dnah6
Dnmt3a Dock9 Dpep3 Drosha Dtx3l Eif2ak2 Eps8l1 Ext2 Fcgrt Fcrl5 Ffar2 Fgl2 Fkbp6 Flt3 Fndc1 Ftdc2 Fut2b Gbp2 Gbp3 Gbp6 Gbp7 Gbp9 GM10040 Gm10693 Gm12895
Gm12896 Gm16570 Gm17131 Gm2011 Gm2223 Gm4870 Gm5421 Gm6309 Gm8113 Gm9 GM9864 Gns Gpat2 Gpr34 Gramd1c Grhpr Gstt1 Gstt2 Guca1b Gvin1 Gvin2 Gvin3 Gvin4 H2-K1 H2-Q6
H2-Q7 H2-T11-ps H2-T22 H2-T27 Hamp2 Hemgn Hlcs Hmgb1-ps8 Cpd Hormad1 Hpse Ifi203 Ifi213 Ifi27l2a Ifi47 Ifih1 Ift140 Ighm Igkv17-121 Igkv17-127 Igtp Iigp1 Il22ra2 Il9r Irf1
Irf9 Irgm1 Irgm2 Itgb3 Itpr1 Kcnh1 Kcns3 Kctd12 Kdm5d Klhl41 Kynu Lap3 Lgals3bp Lrpprc Lrrc8b Lrrc8d Ly6c2 Ly6d Map7 Mical3 Mnd1 Mpeg1 Mpv17l Mroh1 Ms4a4c
mt-Nd2 mt-Nd5 mt-Nd6 Mthfd2 Mx1 Myo15b Myo1a Nars1 Ncf1 Ndufb11b Nlrx1 Noct Nopchap1 Npr1 Nutm1 Parp14 Patj Pira2-ps2 Pkd1l2 Pkib Plac8 Plbd1 Pld1 Plxnc1 Pnma5
Pnpt1 Ppfia4 Ppfibp1 Prkar2b Qrfprl Rab3gap1 Rac1 Rdx Rhoq Rhox2a Rhox4a Ripk4 Rnf213 RP23-202K1.1 RP23-402O17.1 Rps12 Rxfp2 S100a11 Sdc3 Sdc4 Sectm1a Sel1l Serpina3g Serpinb1c Sgip1
Slc15a2 Slc17a5 Slc20a2 Slc29a3 Slc35e3 Slc38a6 Slc47a1 Slc7a1 Slc7a7 Slfn4 Slfn8 Slpi Snx10 Sos2 Spock2 Stat1 Stat2 Stoml1 Strc Suclg2 Suv39h2 Syngap1 Tars1 Tcf4 Tex11
Tex19.2 Tgtp1 Tgtp2 Tlr12 Tmc3 Tns4 Tor3a Trim30a Trim5 Trpc6 Trpm2 Tuba3a Tuba3b Tulp4 Usp33 Vps35l Wdr31 Wdr49 Wdsub1 Xlr3c Xlr5a Xylt2 Zbp1 Zfp773 Zfp781b

Down-regulated or lower (250):
2510009E07Rik, Abca7, Abl2, Abr, Acp5, Aff4, Akap13, Anxa2, Arhgap4, Arhgap45, Atg16l2, Atp2a3, Azin1, Baz1b, Bcl6, Bcl7a, Bend5, Bicdl1, Bicra, Blk, Bmf, Brd8, CAAA01147332.1, Cacna1h, Cacna1i,
Capn15, Capns1, Carmil2, Ccdc88b, Ccnl2, Cd69, Cd81, Cd86, Cdc25b, Cecr2, Cep57, Cep85, Cfl1, Chd9, Cherp, Chst1, Chst11, Chst3, Clcn3, Clip2, Cpne5, Cpt1b, Cxcr4, Cyp51, Dalrd3,
Ddx19a, Ddx39b, Dennd2d, Dennd3, Derl3, Dhx40, Dmwd, Dstn, Dtx1, Dusp1, Dusp2, Dusp5, Dvl1, Eaf2, Efnb1, Egr1, Eif2ak3, Ercc2, Erdr1x, Etl4, Evc, Fam117a, Fancm, Fasn, Fbrs,
Fcgr2b, Fcho1, Ffar1, Fos, Fosb, Fryl, Gadd45b, Gcsam, Gm15280, Gmeb2, Gramd1a, Gramd4, Gsn, H1f10, H2ax, Haao, Hba-a1, Hba-a2, Hbb-bs, Hdac7, Heatr6, Heg1, Hip1r, Hmg20b, Igha,
Ighe, Ighg1, Ighg2b, Ighg2c, Ighg3, Ighv4-1, Igkv3-2, Igkv5-39, Il16, Il17ra, Ildr1, Incenp, Irag2, Jpt1, Junb, Jund, Kbtbd11, Klhl6, Kmt5c, Kpna2, Krt222, Lbr, Lcp2, Ldlr, Lmo2,
Lpin2, Lrrc32, Ltk, Map1s, Mapk6, Mast3, Mbd4, Mid1, Mid1ip1, Mllt6, Mlxip, Mprip, Mtmr14, Mtss1, Mybl1, Ndc1, Neurl3, Nipal3, Nsmaf, Nt5e, Nuggc, Nxf1, Osbpl3, Pacs1, Pacsin1,
Pank4, Pag1, Parp8, Pcyt1b, Pcyt2, Pde2a, Pdzd2, Pear1, Pex6, Phf19, Phrf1, Pik3cg, Pim1, Pitpnc1, Pitpnm2, Plcg1, Plekha2, Plekho1, Pnp, Pold1, Polm, Pou2af1, Ppp1r15a, Prkcd, Ptpn23,
Pxdc1, Rabep2, Rapgef5, Rassf6, Rcor1, Pan2, Reln, Rev1, Rgcc, Rgs1, Rgs10, Rgs2, Rhoh, Rnf121, Zfp36, RP23-325D10.3, RP24-560O24.2, Rubcn, S1pr2, S1pr3, Sat1, Selenop, Serinc5, Sfpq, Sgms1,
Sh2b2, Siglecg, Sik1, Sipa1, Sirpa, Slc16a6, Slc1a5, Slc41a1, Slc41a2, Slc4a8, Smarca4, Snx8, Spn, Srsf11, Srsf2, Srsf7, Ssh2, Stk11, Swap70, Syk, Sympk, Sypl1, Syvn1, Tagap1, Tcirg1,
Tent5c, Tgfbr1, Tlr1, Tmem131, Tmem259, Tox, Tox2, Tpm4, Traf5, Trap1, Trib2, Trp53i11, Tsc22d3, Txndc11, Ubald2, Ube2d2a, Ube2s, Ucp2, Uhrf1, Whrn, Xntrpc, Zfp36l2, Zfp53, Zfp608, Zkscan3
